Organism: Homo sapiens
Source: Harmonizome dataset Carcinogenome Chemical Perturbation Carcinogenicity Signatures
Set type: small molecule perturbation
Association: gene-small molecule perturbation associations by differential expression of gene following small molecule perturbation
Measurement: gene expression by L1000 assay

Increased expression (34):
HBA1 RGS2 DHRS2 ACAA1 FKBP14 FOSL1 HBB PTPN1 SPAG4 YTHDF1 STX1A IGF2BP2 MICALL1 CDK7 DUSP4 TICAM1 NUDT9 CAB39 PTGS2 RAB21 SQOR INPP4B LRP10 FHL2 NGLY1
SYTL2 MAPK9 SNCA INPP1 HOXA5 EIF4EBP1 FGD6 SERPINB1 PPARG

Decreased expression (32):
- ARID4B (AT-rich interaction domain 4B)
- PSRC1 (proline and serine rich coiled-coil 1)
- NCAPD2 (non-SMC condensin I complex subunit D2)
- SCYL3 (SCY1 like pseudokinase 3)
- GDF15 (growth differentiation factor 15)
- NLRP4 (NLR family pyrin domain containing 4)
- PIK3C2B (phosphatidylinositol-4-phosphate 3-kinase catalytic subunit type 2 beta)
- HMGCS1 (3-hydroxy-3-methylglutaryl-CoA synthase 1)
- KIF14 (kinesin family member 14)
- KEAP1 (kelch like ECH associated protein 1)
- ATF5 (activating transcription factor 5)
- SLC7A5 (solute carrier family 7 member 5)
- JADE2 (jade family PHD finger 2)
- HTRA1 (HtrA serine peptidase 1)
- COG4 (component of oligomeric golgi complex 4)
- TSC22D3 (TSC22 domain family member 3)
- TSPAN4 (tetraspanin 4)
- INTS3 (integrator complex subunit 3)
- PHGDH (phosphoglycerate dehydrogenase)
- USP5 (ubiquitin specific peptidase 5)
- DCAF11 (DDB1 and CUL4 associated factor 11)
- GALE (UDP-galactose-4-epimerase)
- SH3D19 (SH3 domain containing 19)
- NOTCH1 (notch receptor 1)
- UBE2C (ubiquitin conjugating enzyme E2 C)
- KRT14 (keratin 14)
- CIRBP (cold inducible RNA binding protein)
- INSIG1 (insulin induced gene 1)
- OARD1 (O-acyl-ADP-ribose deacylase 1)
- CYB5B (cytochrome b5 type B)
- TLCD3A (TLC domain containing 3A)
- SLC37A4 (solute carrier family 37 member 4)

Gene list: CRCGN016_MCF10A.WT.HP_24H:O16
cyanazine 98.4 um perturbation at 24 h in MCF10A.WT.HP (Carcinogenome)
